CPC017 SKB 24H-bay 36-7620-10.0
Homo sapiens, Enrichr library LINCS L1000 Chem Pert

Set type: genes differentially expressed after treatment with a drug or compound
Resource: https://clue.io/

Up-regulated or higher (102):
- VEGFA (vascular endothelial growth factor A)
- KCNS1 (potassium voltage-gated channel modifier subfamily S member 1)
- NCOA3 (nuclear receptor coactivator 3)
- PRAMEF11 (PRAME family member 11)
- SPPL2B (signal peptide peptidase like 2B)
- POLR3F (RNA polymerase III subunit F)
- CYP1A2 (cytochrome P450 family 1 subfamily A member 2)
- PCBD1 (pterin-4 alpha-carbinolamine dehydratase 1)
- TCP11L1 (t-complex 11 like 1)
- NRP2 (neuropilin 2)
- KPNA6 (karyopherin subunit alpha 6)
- HTR3A (5-hydroxytryptamine receptor 3A)
- IPO9 (importin 9)
- ATP2A3 (ATPase sarcoplasmic/endoplasmic reticulum Ca2+ transporting 3)
- NEU2 (neuraminidase 2)
- HOMER2 (homer scaffold protein 2)
- SYTL2 (synaptotagmin like 2)
- CDC42BPA (CDC42 binding protein kinase alpha)
- WWC2 (WW and C2 domain containing 2)
- SULT1E1 (sulfotransferase family 1E member 1)
- PLSCR2 (phospholipid scramblase 2)
- BCKDHB (branched chain keto acid dehydrogenase E1 subunit beta)
- KCNMA1 (potassium calcium-activated channel subfamily M alpha 1)
- NOX4 (NADPH oxidase 4)
- PGGT1B (protein geranylgeranyltransferase type I subunit beta)
- ATP1A1 (ATPase Na+/K+ transporting subunit alpha 1)
- TANC2 (tetratricopeptide repeat, ankyrin repeat and coiled-coil containing 2)
- VAMP4 (vesicle associated membrane protein 4)
- NR4A3 (nuclear receptor subfamily 4 group A member 3)
- RNASEH2A (ribonuclease H2 subunit A)
- IGHMBP2 (immunoglobulin mu DNA binding protein 2)
- INO80B (INO80 complex subunit B)
- RFPL2 (ret finger protein like 2)
- KDM5B (lysine demethylase 5B)
- BCL6 (BCL6 transcription repressor)
- PRPF18 (pre-mRNA processing factor 18)
- PODXL (podocalyxin like)
- TM4SF1 (transmembrane 4 L six family member 1)
- CRTAP (cartilage associated protein)
- KRT5 (keratin 5)
- PRX (periaxin)
- LGALS8 (galectin 8)
- ABI2 (abl interactor 2)
- SNAPC3 (small nuclear RNA activating complex polypeptide 3)
- NQO2 (N-ribosyldihydronicotinamide:quinone dehydrogenase 2)
- PLXNA1 (plexin A1)
- PPP1R14B (protein phosphatase 1 regulatory inhibitor subunit 14B)
- TCP10L3 (t-complex 10 like 3 (pseudogene))
- LTBR (lymphotoxin beta receptor)
- PPP1R13B (protein phosphatase 1 regulatory subunit 13B)
- ZNF329 (zinc finger protein 329)
- RFX1 (regulatory factor X1)
- APOF (apolipoprotein F)
- XK (X-linked Kx blood group antigen, Kell and VPS13A binding protein)
- SQLE (squalene epoxidase)
- YRDC (yrdC N6-threonylcarbamoyltransferase domain containing)
- COPS8 (COP9 signalosome subunit 8)
- SLC29A1 (solute carrier family 29 member 1 (Augustine blood group))
- KIR3DL1 (killer cell immunoglobulin like receptor, three Ig domains and long cytoplasmic tail 1)
- SLC30A10 (solute carrier family 30 member 10)
- LOXL2 (lysyl oxidase like 2)
- UBAP2L (ubiquitin associated protein 2 like)
- DYNC1LI2 (dynein cytoplasmic 1 light intermediate chain 2)
- PRKX (protein kinase cAMP-dependent X-linked catalytic subunit)
- LGMN (legumain)
- MAP2K3 (mitogen-activated protein kinase kinase 3)
- LAMP2 (lysosome associated membrane protein 2)
- TLE6 (TLE family member 6, subcortical maternal complex member)
- PRKCI (protein kinase C iota)
- AHCYL2 (adenosylhomocysteinase like 2)
- PLXDC1 (plexin domain containing 1)
- IMPG1 (interphotoreceptor matrix proteoglycan 1)
- PUS7L (pseudouridine synthase 7 like)
- FKBP1A (FKBP prolyl isomerase 1A)
- IL15 (interleukin 15)
- KLF9 (KLF transcription factor 9)
- ATP2C1 (ATPase secretory pathway Ca2+ transporting 1)
- MAPRE3 (microtubule associated protein RP/EB family member 3)
- TRPM3 (transient receptor potential cation channel subfamily M member 3)
- GDI2 (GDP dissociation inhibitor 2)
- MYLK (myosin light chain kinase)
- ITCH (itchy E3 ubiquitin protein ligase)
- MVB12B (multivesicular body subunit 12B)
- ATP5F1D (ATP synthase F1 subunit delta)
- NFKBIA (NFKB inhibitor alpha)
- CEP57 (centrosomal protein 57)
- KCNK15 (potassium two pore domain channel subfamily K member 15)
- SLC38A7 (solute carrier family 38 member 7)
- COPS7B (COP9 signalosome subunit 7B)
- PYY (peptide YY)
- LOC100508797
- OSBPL7 (oxysterol binding protein like 7)
- KAT8 (lysine acetyltransferase 8)
- ZNF407 (zinc finger protein 407)
- PTPN21 (protein tyrosine phosphatase non-receptor type 21)
- SPN (sialophorin)
- NRXN2 (neurexin 2)
- SLC22A1 (solute carrier family 22 member 1)
- DUSP7 (dual specificity phosphatase 7)
- KDELR2 (KDEL endoplasmic reticulum protein retention receptor 2)
- XPNPEP1 (X-prolyl aminopeptidase 1)
- PDIA5 (protein disulfide isomerase family A member 5)

Down-regulated or lower (109):
ACYP2, ADA, ADAP2, ADCY2, AKAP13, ALDOB, AOAH, AOX1, AP1S1, AP3D1, APEH, ARFGAP1, ARFIP2, ARHGAP25, ARHGAP33, ARHGDIA, ARPC2, ARPP19, ASAP3, ASMT, ATG3, ATP6V0A2, ATP8A1, ATXN7L1, AVEN,
BABAM2, BCL7B, BCLAF1, BCR, BRD4, CACNB1, CCDC25, CCHCR1, CD55, CD58, CDC14A, CDHR1, CDKL3, CEBPE, CENPN, CFLAR, CNOT8, CROCC, CSNK2A1, CSPG4, CTBS, CYP2A7P1, DBH, DCAF6, DEPDC5,
DHRS2, DIAPH1, DMAC2, DNAJC22, DPYD, EEF1D, EIF3M, EIF5B, EPRS1, ERLIN1, FAS, FIS1, GABRA4, GPR161, H2BC8, H4C4, HADHA, HAGH, HBB, HHLA1, HLA-DMA, IGFBP1, INPP4B, ITGAE, KCNK1,
LAMP5, LINC00472, LINC01565, MBOAT7, NFATC4, NSG1, P2RY14, PCCB, PPP1R17, PSME2, PTK2B, RAB3A, RASGRF1, SBSPON, SHB, SLC2A6, SLCO5A1, STK10, TBL1Y, TJP1, TP53, TSC22D3, UBE3B, ZNF783, ZNF787,
ZNF79, ZNF813, ZNHIT2, ZNHIT3, ZNHIT6, ZSCAN12, ZSCAN16, ZYX, ZZEF1
